AT7519_MIA PaCa-2
Homo sapiens, Harmonizome dataset Tahoe Therapeutics Tahoe 100M Perturbation Atlas

AT7519 perturbation in MIA PaCa-2 cell line (Tahoe Therapeutics)

Set type: drug perturbation
Association: gene-drug perturbation associations by differential expression of gene following drug perturbation
Measurement: gene expression by RNA-seq

Increased expression (100):
- POTEF (POTE ankyrin domain family member F)
- GBE1 (1,4-alpha-glucan branching enzyme 1)
- ZDHHC14 (zDHHC palmitoyltransferase 14)
- NFAT5 (nuclear factor of activated T cells 5)
- P4HB (prolyl 4-hydroxylase subunit beta)
- PABPC1 (poly(A) binding protein cytoplasmic 1)
- ENO2 (enolase 2)
- BNIP3L (BCL2 interacting protein 3 like)
- HSP90AB1 (heat shock protein 90 alpha family class B member 1)
- FMNL2 (formin like 2)
- KCNMA1 (potassium calcium-activated channel subfamily M alpha 1)
- GPRC5A (G protein-coupled receptor class C group 5 member A)
- RPS12 (ribosomal protein S12)
- FTL (ferritin light chain)
- MACF1 (microtubule actin crosslinking factor 1)
- EEF2 (eukaryotic translation elongation factor 2)
- RPL37A (ribosomal protein L37a)
- PCDH1 (protocadherin 1)
- DNER (delta/notch like EGF repeat containing)
- IMMP2L (inner mitochondrial membrane peptidase subunit 2)
- B2M (beta-2-microglobulin)
- CSMD3 (CUB and Sushi multiple domains 3)
- TSC22D1 (TSC22 domain family member 1)
- HSP90AA1 (heat shock protein 90 alpha family class A member 1)
- SERPINA3 (serpin family A member 3)
- KTN1 (kinectin 1)
- DLG1 (discs large MAGUK scaffold protein 1)
- CALR (calreticulin)
- P4HA1 (prolyl 4-hydroxylase subunit alpha 1)
- VEGFA (vascular endothelial growth factor A)
- ZFP36L1 (ZFP36 like 1 zinc finger CCCH-type)
- RPS8 (ribosomal protein S8)
- HDAC9 (histone deacetylase 9)
- MYOF (myoferlin)
- INTS6 (integrator complex subunit 6)
- LOXL2 (lysyl oxidase like 2)
- OGT (O-linked N-acetylglucosamine (GlcNAc) transferase)
- TIMP2 (TIMP metallopeptidase inhibitor 2)
- PODXL (podocalyxin like)
- RPS3 (ribosomal protein S3)
- LYST (lysosomal trafficking regulator)
- PCBP2 (poly(rC) binding protein 2)
- PLEKHA4 (pleckstrin homology domain containing A4)
- PTPRF (protein tyrosine phosphatase receptor type F)
- NDRG1 (N-myc downstream regulated 1)
- KDM4C (lysine demethylase 4C)
- ITPR3 (inositol 1,4,5-trisphosphate receptor type 3)
- SMG1 (SMG1 nonsense mediated mRNA decay associated PI3K related kinase)
- PIAS2 (protein inhibitor of activated STAT 2)
- CADM2 (cell adhesion molecule 2)
- HERC4 (HECT and RLD domain containing E3 ubiquitin protein ligase 4)
- EGFR (epidermal growth factor receptor)
- RPL31 (ribosomal protein L31)
- ESYT2 (extended synaptotagmin 2)
- AGAP1 (ArfGAP with GTPase domain, ankyrin repeat and PH domain 1)
- CAPRIN2 (caprin family member 2)
- N4BP2L2 (NEDD4 binding protein 2 like 2)
- PLIN2 (perilipin 2)
- ZKSCAN1 (zinc finger with KRAB and SCAN domains 1)
- FTH1 (ferritin heavy chain 1)
- DDX41 (DEAD-box helicase 41)
- EPHA4 (EPH receptor A4)
- PLK2 (polo like kinase 2)
- MSN (moesin)
- HSPG2 (heparan sulfate proteoglycan 2)
- PSD3 (pleckstrin and Sec7 domain containing 3)
- EFNA5 (ephrin A5)
- RPS10 (ribosomal protein S10)
- ZCCHC7 (zinc finger CCHC-type containing 7)
- TNS3 (tensin 3)
- FNDC3B (fibronectin type III domain containing 3B)
- TXNIP (thioredoxin interacting protein)
- PKM (pyruvate kinase M1/2)
- SEMA3C (semaphorin 3C)
- RCOR1 (REST corepressor 1)
- HSP90B1 (heat shock protein 90 beta family member 1)
- TGM2 (transglutaminase 2)
- FNIP1 (folliculin interacting protein 1)
- PLOD1 (procollagen-lysine,2-oxoglutarate 5-dioxygenase 1)
- CUX1 (cut like homeobox 1)
- CLIP2 (CAP-Gly domain containing linker protein 2)
- AKAP9 (A-kinase anchoring protein 9)
- TMTC2 (transmembrane O-mannosyltransferase targeting cadherins 2)
- UBAP2 (ubiquitin associated protein 2)
- CTBP2 (C-terminal binding protein 2)
- HDGF (heparin binding growth factor)
- ABTB2 (ankyrin repeat and BTB domain containing 2)
- AEBP2 (AE binding protein 2)
- DENND1A (DENN domain containing 1A)
- UAP1 (UDP-N-acetylglucosamine pyrophosphorylase 1)
- RPL37 (ribosomal protein L37)
- DOCK11 (dedicator of cytokinesis 11)
- ACAP2 (ArfGAP with coiled-coil, ankyrin repeat and PH domains 2)
- NAV2 (neuron navigator 2)
- ZMIZ1 (zinc finger MIZ-type containing 1)
- AKAP13 (A-kinase anchoring protein 13)
- MCTP1 (multiple C2 and transmembrane domain containing 1)
- HILPDA (hypoxia inducible lipid droplet associated)
- HLA-A (major histocompatibility complex, class I, A)
- ATXN2 (ataxin 2)

Decreased expression (100):
- GAPDH (glyceraldehyde-3-phosphate dehydrogenase)
- TXNRD1 (thioredoxin reductase 1)
- ERRFI1 (ERBB receptor feedback inhibitor 1)
- TM4SF1 (transmembrane 4 L six family member 1)
- STAT1 (signal transducer and activator of transcription 1)
- HSPA5 (heat shock protein family A (Hsp70) member 5)
- TMSB10 (thymosin beta 10)
- WARS1 (tryptophanyl-tRNA synthetase 1)
- LOC112694756 (uncharaterized LOC112694756)
- RIGI (RNA sensor RIG-I)
- SMURF2 (SMAD specific E3 ubiquitin protein ligase 2)
- AHNAK (AHNAK nucleoprotein)
- EZR (ezrin)
- MKI67 (marker of proliferation Ki-67)
- ZMYND8 (zinc finger MYND-type containing 8)
- SCD (stearoyl-CoA desaturase)
- NAMPT (nicotinamide phosphoribosyltransferase)
- ITGB1 (integrin subunit beta 1)
- PARP14 (poly(ADP-ribose) polymerase family member 14)
- IFIH1 (interferon induced with helicase C domain 1)
- SERPINB9 (serpin family B member 9)
- SLC4A7 (solute carrier family 4 member 7)
- TMEM41B (transmembrane protein 41B)
- SPAG9 (sperm associated antigen 9)
- ZNF217 (zinc finger protein 217)
- ZC3HAV1 (zinc finger CCCH-type containing, antiviral 1)
- RGS4 (regulator of G protein signaling 4)
- PHLDB2 (pleckstrin homology like domain family B member 2)
- RTN4 (reticulon 4)
- ARHGAP5 (Rho GTPase activating protein 5)
- ASAP1 (ArfGAP with SH3 domain, ankyrin repeat and PH domain 1)
- GPAT3 (glycerol-3-phosphate acyltransferase 3)
- CENPF (centromere protein F)
- KDM3A (lysine demethylase 3A)
- BMERB1 (bMERB domain containing 1)
- EMP1 (epithelial membrane protein 1)
- KLF6 (KLF transcription factor 6)
- PLSCR1 (phospholipid scramblase 1)
- PNPT1 (polyribonucleotide nucleotidyltransferase 1)
- ADGRG6 (adhesion G protein-coupled receptor G6)
- RAI1 (retinoic acid induced 1)
- PGK1 (phosphoglycerate kinase 1)
- BIRC2 (baculoviral IAP repeat containing 2)
- SPRY4 (sprouty RTK signaling antagonist 4)
- RAD21 (RAD21 cohesin complex component)
- PRRC2B (proline rich coiled-coil 2B)
- ANLN (anillin, actin binding protein)
- NFE2L2 (NFE2 like bZIP transcription factor 2)
- GCLM (glutamate-cysteine ligase modifier subunit)
- IFIT3 (interferon induced protein with tetratricopeptide repeats 3)
- RAB27B (RAB27B, member RAS oncogene family)
- NF1 (neurofibromin 1)
- SRGN (serglycin)
- ZEB1 (zinc finger E-box binding homeobox 1)
- H1-0 (H1.0 linker histone)
- RPS6KA3 (ribosomal protein S6 kinase A3)
- PARP4 (poly(ADP-ribose) polymerase family member 4)
- CXCL8 (C-X-C motif chemokine ligand 8)
- CD44 (CD44 molecule (IN blood group))
- SLC25A36 (solute carrier family 25 member 36)
- MARCHF6 (membrane associated ring-CH-type finger 6)
- YWHAZ (tyrosine 3-monooxygenase/tryptophan 5-monooxygenase activation protein zeta)
- TNFRSF10B (TNF receptor superfamily member 10b)
- KPNA4 (karyopherin subunit alpha 4)
- USP34 (ubiquitin specific peptidase 34)
- TUBB (tubulin beta class I)
- DIAPH3 (diaphanous related formin 3)
- OSMR (oncostatin M receptor)
- TOP2A (DNA topoisomerase II alpha)
- EGR1 (early growth response 1)
- HIF1A (hypoxia inducible factor 1 subunit alpha)
- TFPI (tissue factor pathway inhibitor)
- JMJD1C (jumonji domain containing 1C)
- SMC4 (structural maintenance of chromosomes 4)
- AP3B1 (adaptor related protein complex 3 subunit beta 1)
- YBX3 (Y-box binding protein 3)
- XPO1 (exportin 1)
- ARL6IP1 (ARL6 interacting reticulophagy regulator 1)
- ARF1 (ARF GTPase 1)
- HMGB2 (high mobility group box 2)
- CAPZA1 (capping actin protein of muscle Z-line subunit alpha 1)
- OGA (O-GlcNAcase)
- VIM (vimentin)
- RB1CC1 (RB1 inducible coiled-coil 1)
- CDCP1 (CUB domain containing protein 1)
- OAS2 (2'-5'-oligoadenylate synthetase 2)
- AFF4 (ALF transcription elongation factor 4)
- DNTTIP1 (deoxynucleotidyltransferase terminal interacting protein 1)
- BZW1 (basic leucine zipper and W2 domains 1)
- PPP2R2A (protein phosphatase 2 regulatory subunit Balpha)
- FERMT1 (FERM domain containing kindlin 1)
- KPNB1 (karyopherin subunit beta 1)
- XPO7 (exportin 7)
- ZNFX1 (zinc finger NFX1-type containing 1)
- ASPM (assembly factor for spindle microtubules)
- SEPTIN7 (septin 7)
- DDX60L (DExD/H-box 60 like)
- HNRNPA2B1 (heterogeneous nuclear ribonucleoprotein A2/B1)
- RBM39 (RNA binding motif protein 39)
- CUL1 (cullin 1)
